Organism: Homo sapiens
Source: Enrichr library RNAseq Automatic GEO Signatures Human
Set type: genes differentially expressed between conditions of a GEO RNA-seq study

Up-regulated or higher (250):
AASS, ABCA2, ABCB1, ABCB4, ACP5, ACSM3, ADAM28, AFF1, AGPAT4, ANTXR2, ANXA6, APP, ARAP2, ARHGAP5, ARHGEF34P, ARL4C, ARSD, ATP11A, ATP8B2, B2M, BANK1, BCL2, BCL9L, BHLHE40, BTLA,
BTN3A1, BTN3A3, C12orf42, C1orf162, CA11, CAMK1D, CAMKK1, CAPG, CAPN3, CARNS1, CASP1, CBX7, CCDC50, CCND1, CCND2, CCR6, CCR7, CCSER1, CD44, CD6, CELF2, CERKL, CERS6, CH17-224D4.2, CHD2,
CHML, CHPT1, CLCN7, CLEC17A, CLEC2B, CLEC4A, CLMN, COL19A1, CREB3L2, CRIM1, CRTC3, CSGALNACT1, CTSO, DBNDD2, DCTD, DDX60, DDX60L, DEF6, DENND11, DIPK1B, DISC1, DISP1, DLGAP3, DLGAP4, DNAAF9,
DNASE1L3, DNMT3A, DOCK10, DOP1B, EML4, ENC1, ENTPD1, EPHB6, ESAM, ETV6, FBXO6, FCMR, FGD2, FGR, FNBP1L, FOXJ2, FXYD5, GAB1, GABBR1, GALNT10, GALNT6, GBP3, GBP5, GDF11, GGT7,
GLI1, GLIPR2, GPR174, GPR65, GPRASP1, HAPLN3, HLA-A, HLA-C, HLX, HS3ST1, IFITM1, IFNGR1, IGHV2-26, IL10RB, IL24, IL3RA, IQCN, IQSEC1, IRF2BPL, IRF4, IRF9, ITGA4, ITGA5, ITM2B, JAM3,
JARID2, KDM7A, KLF3, KLRK1, KMO, LAIR1, LAMC1, LARGE2, LFNG, LGALS9, LIMD1, LITAF, LLNLR-285B5.1, LRATD2, LY6E, MACF1, MAML2, MAPK11, MARCKS, MEGF6, MLKL, MOB3B, MPEG1, MTSS1, MYO1F,
NDRG1, NEIL2, NLRP1, NR3C2, NRROS, OPN3, P2RX1, P2RY10, P2RY14, PARP14, PARP15, PARVB, PATL2, PCDH9, PDCD4, PDE7B, PEAK1, PGGHG, PGM2L1, PHACTR1, PHETA1, PIK3R5, PLCH2, PLEKHA1, PLEKHF1,
PLXNC1, PMEPA1, POU6F1, PRKAG2, PTPRK, PTPRO, RAB37, RAB43, RARA, RBMS1, RGPD6, RHOC, RIN3, RIPOR1, RNASE6, RNASET2, RP11-673D15.9, RP11-693N9.2, RP4-809F18.1, RYK, S1PR1, S1PR4, SAMD9L, SCARB2, SDK2,
SELL, SERPINB6, SETD1B, SH3BP2, SIDT1, SIGLEC14, SKI, SLC12A6, SLC14A1, SLC18B1, SLC25A30, SLC38A5, SLC39A10, SMAD3, SNX9, SPART, SPOCK2, SPRY1, ST3GAL1, ST6GALNAC3, STX3, SYS1, TBC1D16, TBC1D9, TENT5A,
TGFB3, TGFBR2, TLR7, TMEM150A, TMEM220, TNFRSF1B, TNFSF12, TREML2, TRPM2, TSPAN3, TUBB7P, USP6, UST, VPS37B, VSIR, XAF1, ZBP1, ZBTB18, ZMYND11, ZNF154, ZNF276, ZNF629, ZNF74, ZNF791, ZNF853

Down-regulated or lower (250):
A4GALT AC092651.1 ACKR4 ACSF3 ACY3 ADA AKAP19 AL513122.2 AMFR AMZ2P1 ANKRD26 ANP32B ARHGAP11B ARHGAP44 ASAP3 ASB2 ATP5MG B3GLCT BACH2 BAIAP2L1 BASP1 BCAR3 BCAS4 BCL2L11 BCL6
BCL7A BMP3 BMPR1A BMS1P7 BORCS8-MEF2B BPNT1 C12orf75 C3orf52 CAMK1 CAND2 CARMIL3 CCDC171 CCDC69 CCNI2 CD27 CD38 CD3E CD86 CENPU CEP85 CFAP251 CH507-9B2.4 CHAF1A CHDH CKAP2
CKS2 CLDN23 CLIC4 CNTLN CPXM1 CTPS2 CUX1 DDX12P DEF8 DENND10 DNASE1 DNMT1 DONSON DRC10 DSTN DYNLL1 E2F5 ECEL1 ECT2 ELL3 ENO2 EVC2 EZR FABP5 FAM194C
FAM81A FANCA FOLR2 FRMPD3 GALNT14 GAPDH GCHFR GCSAM GDPD5 GEN1 GMNN GPR160 GRHPR GSN H1-0 H2AZ1 HAUS8 HDAC7 HMCES HMGB1 HMGB2 HMGN1 HS2ST1 HSPA2 ICOS
IGHG1 IMP4 INCENP IRAG2 KANK2 KATNAL1 KIF18A KIF20B KIF22 KLHL5 KLHL6 KNSTRN LGALS1 LHFPL2 LIN9 LMO2 LOXL2 LRRC4 LYPLAL1 MAF MAP10 MAP3K7CL MARCKSL1 MAST2 MCM2
MCM7 METAP2 MGAT3 MIS18BP1 MLC1 MNMIP1 MOB1B MTA3 MXD3 MYO1E NADK2 NANS NCAPD3 NDC1 NLRP4 NPAS1 NSD2 ODC1 OSBPL10 PADI2 PARN PARPBP PASK PCBD1 PCDHGA11
PCDHGB7 PCDHGC5 PEX5 PHF19 PITPNC1 PM20D2 PNKD POU2AF1 POU3F1 PRAMENP PRDM15 PRDX6 PRKCA PRKCD PRPSAP2 PSIP1 PTPN18 PTPRS PXDN QPCT QTMAN RAD17 RASGRP3 RBL1 RFC1
RGS10 RGS16 RGS9 RNF144B RNF175 RNF19B RP11-345J4.3 RP11-347C12.3 RP11-876N24.1 RRAS2 RRM2B RTN3 SAMD15 SEMA4A SGMS1 SGO1 SIAH2 SLBP SLC12A8 SLC16A6 SLC16A6P1 SLC2A5 SLC30A4 SLC41A2 SLX4
SMAD1 SMARCA4 SMARCB1 SMIM20 SMS SMTN SNTA1 SNX30 SORL1 SPRED2 SSBP2 SSBP3 ST14 STAC3 SUGCT SULT1A1 SUSD3 SYBU SYNE2 TACC3 TAS1R1 TAS1R3 TBXT TCEA1 TERF2
TEX9 TG TJP2 TKT TMC5 TMCC2 TMEM200C TNFSF8 TP53INP2 TRAC TRAF1 TRERF1 TUBA1C TUBB4B TXNDC16 UBE2S UBE2SP2 USP7 VEZT VNN2 WDR76 ZFAND4 ZFAT ZNF804A ZNF827

Set: Bcl6-Centric Reorganization Affinity Maturation GSE84022 1
Study: GSE84022
